# azathioprine-1528

Organism: Homo sapiens
Source: Harmonizome dataset CMAP Signatures of Differentially Expressed Genes for Small Molecules
Set type: small molecule perturbation
Association: gene-small molecule associations by differential expression of gene following small molecule perturbation
Measurement: gene expression by microarray

Increased expression (100):
SLC6A9, AK1, CACNB1, TBX5, KCNAB2, TENT5C, HSPB6, SNTA1, ADRA1D, LGALS9, ACTN2, MFGE8, EXOC7, VIPR1, GHRHR, TUBA3C, MPP3, NCOA1, ATF6B, ENTPD4, NRAP, CHAC1, TMEM176A, MEGF6, LLGL1,
MAS1, ARHGAP33, SCLY, MYCNOS, PEG10, HCFC1, MASP2, LRRFIP1, FGL1, CNTN1, RGS12, SLCO3A1, POU4F2, DOK1, ADAM22, GSN, TRMT44, KRT83, RUNX1, CNPY4, SLC24A1, ADAM8, FBXO9, VHL, SPDEF,
KDELR3, SPRR2B, SFTPB, ABCA7, IL1B, KAT6A, EPS8L1, TMEM209, NEK9, PDE4C, GPR135, TJAP1, PTPRD, MYT1L, SLN, SNX13, CD8A, MMP25, MARK4, SSX3, SZT2, PPP4R4, GLIPR1, SLC12A4, TFAP4,
PTCRA, VCPIP1, ZNF202, IDUA, TNFAIP1, PORCN, TRBC1, SP110, MORN1, VAC14, WHRN, HSD3B1, LOC202181, GCNT1, MCF2L, NUP54, FZR1, TUBA4B, STX1A, PPP2R5B, CHRNB2, BAZ1B, EXO5, AGTR2, CHRNA6

Decreased expression (96):
A4GALT, ABHD4, ACADSB, ACTR3B, AGPAT3, ANKFY1, ARMC7, BAP1, C1orf105, C1orf159, C5AR2, C8ORF60, CBR4, CDC42EP1, CLCN2, CTAGE9, CUL9, DDX31, DNAAF2, EIF5A2, ELOVL4, ETAA1, F8, FBXL6, FER,
FPGS, GFPT2, GID4, GNAZ, GRPR, GTF2IRD1, HOXC10, IGFBP6, IGSF1, IL17RA, INSIG2, IP6K1, IRF2BP1, ITGA2, ITPKB, KCNMB3, KIF16B, KIZ, KLF3, LIME1, LRP5, MAP3K20, MAP9, MAPKBP1, MCOLN3,
MEFV, MID1IP1, MMP9, MTNAP1, MUL1, NAV2, NPFFR1, NPIPB3, OR7E47P, OSMR, PCBP4, PCNX4, PLCB3, PLEKHB1, PLXNA3, POLR3D, POTEKP, PROCR, PTPRE, RAI14, RARS1, RNASEL, SIX1, SMPD2, SOAT1,
SOX3, ST3GAL1, ST3GAL5, TAF13, TAF1A, TAGLN, TBX19, TCTN2, TMPRSS2, TNS2, TRAIP, TRAPPC14, TRIP10, TRPC4AP, VGF, VWA1, ZNF654, ZNF668, ZNF767P, ZNF768, ZNF8
